tonzonium bromide
Homo sapiens, DSigDB

Evidence: expression signature from Connectivity Map microarrays

Up in HL60 cells (1):
- KLF2 (KLF transcription factor 2)

Up in MCF7 cells (15):
KLF6, VEGFA, LPIN1, CCNG2, BHLHE40, TSC22D3, SLC7A11, CD55, KLHL24, HMGCR, MT1F, DDIT4, GDF15, INSIG1, DDIT3

Down in PC3 cells (70):
WDR5B, FAM86DP, RFC3, TRMT13, RIOX1, ENDOD1, LIPT1, EDRF1, TSPYL4, RAB27A, PAFAH1B1, FAM86B1, HMGA2, URB2, GEMIN4, MKI67, IFIT5, MED7, SAXO6, POLR1G, E2F8, FAM86C1P, G0S2, RANBP2, ZNF239,
UBE2N, WT1, VANGL1, SRSF1, NAT1, SRSF7, TSEN2, PSRC1, PNN, CDC7, RANBP6, ADRB2, ANKRD46, UBE2I, ALG6, DLEU2L, EXOSC2, MRS2, PCGF3, RBM12B, UMPS, DLEU2, SUB1, MPHOSPH8, PCYOX1L,
RRS1, FAM86B2, PLPP3, HNRNPH3, IFIT1, CCNE2, NAP1L3, ZC3HAV1, CSTF2T, MAT2A, TIMM8A, POP1, ZBTB24, CCNA2, SKP2, PDCD6, FAM86FP, GIN1, FASTKD3, LCMT2

Up in PC3 cells (146):
SEC24A CXCL8 CD55 H3C6 ELF1 SLC30A1 GPRC5A XBP1 IRS2 SLC3A2 MT1F CHAC1 H3C4 IL6 KCNK1 ETS2 IL33R DNAJC12 S100P ZNF165 SLC38A2 RND3 ATXN1 H2AC4 STC2
HSPA6 HSPA1A CTH IL6R ZNF804A SLC25A36 DDIT4 GABARAPL1 WIPI1 ARHGEF2 TRIB3 DNAJB9 CXCL2 KLF5 PTGS2 MAFF KLF4 H2AC7 CXCL3 CSGALNACT2 PMAIP1 HSPA1B EGR1 H3C12 DUSP1
ZBTB43 DNAJC3 FOSL2 ZBTB10 KRT6B STX3 ZFP36 FICD DDIT3 MNT LDLR EZR CEBPG CCNG2 GRAMD1B GABARAPL3 SAMD4A FOS NUPR1 ANKRD12 LARP6 NFIL3 RHOB H3C8 NR4A2
RIT1 JUNB FERMT2 H3C11 KLF2 CARS1 H3C7 SQLE SEL1L INSIG1 KLF6 H3C2 RNF19B HBEGF GFPT1 TGIF1 DNAJB1 NFKBIA PRRG4 DUSP5 HERPUD1 ELF3 TGFB2 INHBA SAR1A
HBP1 HYOU1 KLF7 JUN H3C1 STK17B ATF3 EIF2AK3 PPP1R15A H3C10 SPRY2 SQSTM1 STC1 PNRC1 BHLHE40 JUND SIK1 TMEM50B PTP4A1 NDRG1 SDF2L1 IL11 CDKN1A PDGFA BRD2
RMND5A EFNA1 NEDD9 RAB8B IER3 NR3C1 GEM TSC22D3 H3C3 SAT1 GDF15 SMOX H2AC8 PIM1 KLHL24 ADAMTS1 SLC7A11 C3orf52 CEBPB RGS4 HSPA5
